Organism: Homo sapiens
Source: Enrichr library HDSigDB Human 2021
Set type: gene signatures collected for Huntington's disease research
Resource: https://www.hdinhd.org/

Genes (20):
MYO1A, ST3GAL5, TMEM119, CDK5R1, ZNF880, P2RY12, SLC13A3, MSH5, DOCK9, F11, P2RY13, BTG2, NUMB, DDX5, CCR5, SLCO4A1, ADGRG1, SERPINF1, TPPP, FLT3

Gene set: Genes Down-Regulated In Microglia Of ALS Model Mice PMID26001565
Study: PMID:26001565
